Organism: Homo sapiens
Source: Enrichr library LINCS L1000 Chem Pert
Set type: genes differentially expressed after treatment with a drug or compound
Resource: https://clue.io/

Up-regulated or higher (44):
- A2M (alpha-2-macroglobulin)
- ABHD6 (abhydrolase domain containing 6, acylglycerol lipase)
- AK4 (adenylate kinase 4)
- AKAP12 (A-kinase anchoring protein 12)
- ALB (albumin)
- ATP1A1 (ATPase Na+/K+ transporting subunit alpha 1)
- C3 (complement C3)
- CCNA1 (cyclin A1)
- CDK14 (cyclin dependent kinase 14)
- CPVL (carboxypeptidase vitellogenic like)
- DUSP1 (dual specificity phosphatase 1)
- EDN3 (endothelin 3)
- EMP1 (epithelial membrane protein 1)
- IGF1 (insulin like growth factor 1)
- IGFBP3 (insulin like growth factor binding protein 3)
- IL32 (interleukin 32)
- KHDRBS3 (KH RNA binding domain containing, signal transduction associated 3)
- KIF5C (kinesin family member 5C)
- KRT8 (keratin 8)
- LAPTM5 (lysosomal protein transmembrane 5)
- LOX (lysyl oxidase)
- MAPT (microtubule associated protein tau)
- MFAP3L (microfibril associated protein 3 like)
- NEFL (neurofilament light chain)
- NKX2-2 (NK2 homeobox 2)
- NRN1 (neuritin 1)
- PAN2 (poly(A) specific ribonuclease subunit PAN2)
- PCDH17 (protocadherin 17)
- PEG3 (paternally expressed 3)
- PLAC8 (placenta associated 8)
- PNMA2 (PNMA family member 2)
- PTX3 (pentraxin 3)
- RBP1 (retinol binding protein 1)
- SLC6A8 (solute carrier family 6 member 8)
- SOX11 (SRY-box transcription factor 11)
- STEAP1 (STEAP family member 1)
- STOM (stomatin)
- TBC1D9 (TBC1 domain family member 9)
- TMEM176B (transmembrane protein 176B)
- TMEM45A (transmembrane protein 45A)
- TNFAIP6 (TNF alpha induced protein 6)
- TRIM2 (tripartite motif containing 2)
- WASF1 (WASP family member 1)
- WT1 (WT1 transcription factor)

Down-regulated or lower (36):
- ADI1 (acireductone dioxygenase 1)
- AKR1C1 (aldo-keto reductase family 1 member C1)
- AKR1C2 (aldo-keto reductase family 1 member C2)
- ANGPT1 (angiopoietin 1)
- CHMP4A (charged multivesicular body protein 4A)
- CRISP3 (cysteine rich secretory protein 3)
- CTSK (cathepsin K)
- CXCL8 (C-X-C motif chemokine ligand 8)
- DMD (dystrophin)
- DPT (dermatopontin)
- EPCAM (epithelial cell adhesion molecule)
- FEZ1 (fasciculation and elongation protein zeta 1)
- GJA1 (gap junction protein alpha 1)
- H1-2 (H1.2 linker histone, cluster member)
- H2AC25 (H2A clustered histone 25)
- HERC6 (HECT and RLD domain containing E3 ubiquitin protein ligase family member 6)
- IGFBP6 (insulin like growth factor binding protein 6)
- IL1B (interleukin 1 beta)
- JCHAIN (joining chain of multimeric IgA and IgM)
- KDM5D (lysine demethylase 5D)
- KLK11 (kallikrein related peptidase 11)
- LCN2 (lipocalin 2)
- LPL (lipoprotein lipase)
- LYPD1 (LY6/PLAUR domain containing 1)
- MLLT11 (MLLT11 transcription factor 7 cofactor)
- MMP1 (matrix metallopeptidase 1)
- NAT1 (N-acetyltransferase 1)
- NOTCH2 (notch receptor 2)
- NQO1 (NAD(P)H quinone dehydrogenase 1)
- P2RY14 (purinergic receptor P2Y14)
- PEG10 (paternally expressed 10)
- PLCB1 (phospholipase C beta 1)
- PLPP3 (phospholipid phosphatase 3)
- RBPMS (RNA binding protein, mRNA processing factor)
- TENT5A (terminal nucleotidyltransferase 5A)
- UCHL1 (ubiquitin C-terminal hydrolase L1)

Set: LJP006 PC3 24H-linifanib-3.33
